# LJP005 SKBR3 3H-WH-4-025-3.33

Organism: Homo sapiens
Source: Enrichr library LINCS L1000 Chem Pert
Set type: genes differentially expressed after treatment with a drug or compound
Resource: https://clue.io/

Up-regulated or higher (35):
- TNNC2 (troponin C2, fast skeletal type)
- CD14 (CD14 molecule)
- RGCC (regulator of cell cycle)
- GSTP1 (glutathione S-transferase pi 1)
- MYBPC1 (myosin binding protein C1)
- ADA (adenosine deaminase)
- CYB5A (cytochrome b5 type A)
- TACSTD2 (tumor associated calcium signal transducer 2)
- TNNC1 (troponin C1, slow skeletal and cardiac type)
- IMPA2 (inositol monophosphatase 2)
- DAPK1 (death associated protein kinase 1)
- COQ8A (coenzyme Q8A)
- MSRA (methionine sulfoxide reductase A)
- AKR1B10 (aldo-keto reductase family 1 member B10)
- XIST (X inactive specific transcript)
- ALDH1A2 (aldehyde dehydrogenase 1 family member A2)
- CX3CR1 (C-X3-C motif chemokine receptor 1)
- ABLIM1 (actin binding LIM protein 1)
- NEB (nebulin)
- TPM2 (tropomyosin 2)
- SPON2 (spondin 2)
- PDZD2 (PDZ domain containing 2)
- USP18 (ubiquitin specific peptidase 18)
- TKT (transketolase)
- MYL1 (myosin light chain 1)
- S100A9 (S100 calcium binding protein A9)
- MYC (MYC proto-oncogene, bHLH transcription factor)
- RXRA (retinoid X receptor alpha)
- GSTA4 (glutathione S-transferase alpha 4)
- IGFBP2 (insulin like growth factor binding protein 2)
- CDC42BPA (CDC42 binding protein kinase alpha)
- VLDLR (very low density lipoprotein receptor)
- NDRG1 (N-myc downstream regulated 1)
- PTN (pleiotrophin)
- TTN (titin)

Down-regulated or lower (68):
IGFBP7, RARRES1, TFPI2, PCNA, FABP1, CYBA, AREG, CCL19, MAB21L2, MT1HL1, FILIP1L, IGKV4-1, BASP1, IL6ST, PROM1, BIRC3, SERPINE2, CD44, CCL18, ACAA1, TMT1A, CCN1, CCL21, H2BC8, IGL,
IGKC, SLC27A2, SCAND1, TIMP1, LSM5, CPNE1, CD24, EGR1, TNC, IL7R, ADIRF, MYH11, FGFR2, VCAM1, MT1M, AHR, PPP3CA, ADD3, TOX, CXCL8, LYZ, MT1F, C7, UGT2B28, FBN1,
KLRB1, CXCL12, PHLDA1, SDC4, TGFBR2, ZNF721, CCND2, CCL2, S100P, COL6A3, CXCL6, GREM1, KRT23, RELN, EPCAM, TFPI, SLC38A1, COL14A1
